BE-28-QT65_1uM
Homo sapiens, Harmonizome dataset NIBR DRUG-seq U2OS MoA Box Gene Expression Profiles

Dose=1uM, Cgs 26303, Endothelin-Converting Enzyme (ECE) Inhibitors;Neprilysin (Enkephalinase, Neutral Endopeptidase, NEP) Inhibitors targeting ECE1, MME, ECE2 (Novartis, 132968)

Link: https://pubchem.ncbi.nlm.nih.gov/compound/132968
Set type: drug perturbation
Association: gene-drug perturbation associations by differential expression of gene following drug perturbation
Measurement: gene expression by RNA-seq

Increased expression (9):
SCNN1A, MT2A, PGP, MT1E, GMPR, SERPINE1, PRRX2, MYL2, BEX2

Decreased expression (2):
GLTP PSMA5
